Organism: Homo sapiens
Source: Enrichr library LINCS L1000 Chem Pert
Set type: genes differentially expressed after treatment with a drug or compound
Resource: https://clue.io/

Up-regulated or higher (73):
- ABCF2 (ATP binding cassette subfamily F member 2)
- ADCYAP1 (adenylate cyclase activating polypeptide 1)
- ANP32A (acidic nuclear phosphoprotein 32 family member A)
- APOE (apolipoprotein E)
- ARID1A (AT-rich interaction domain 1A)
- ARID5B (AT-rich interaction domain 5B)
- ATP2B1 (ATPase plasma membrane Ca2+ transporting 1)
- ATP5F1D (ATP synthase F1 subunit delta)
- ATXN2L (ataxin 2 like)
- B9D2 (B9 domain containing 2)
- BAG4 (BAG cochaperone 4)
- BAP1 (BRCA1 associated deubiquitinase 1)
- C1QA (complement C1q A chain)
- C1QB (complement C1q B chain)
- CCDC59 (coiled-coil domain containing 59)
- CCL25 (C-C motif chemokine ligand 25)
- CCR1 (C-C motif chemokine receptor 1)
- CD4 (CD4 molecule)
- CD44 (CD44 molecule (IN blood group))
- CEP72 (centrosomal protein 72)
- CFH (complement factor H)
- CHD8 (chromodomain helicase DNA binding protein 8)
- CHMP1B (charged multivesicular body protein 1B)
- CLN8 (CLN8 transmembrane ER and ERGIC protein)
- CNPY2 (canopy FGF signaling regulator 2)
- CUL9 (cullin 9)
- DDX28 (DEAD-box helicase 28)
- DPM2 (dolichyl-phosphate mannosyltransferase subunit 2, regulatory)
- DYRK1B (dual specificity tyrosine phosphorylation regulated kinase 1B)
- EDEM3 (ER degradation enhancing alpha-mannosidase like protein 3)
- EIF5B (eukaryotic translation initiation factor 5B)
- EPS15 (epidermal growth factor receptor pathway substrate 15)
- EPS8L1 (EPS8 signaling adaptor L1)
- FBXL12 (F-box and leucine rich repeat protein 12)
- GOLGA1 (golgin A1)
- HEY1 (hes related family bHLH transcription factor with YRPW motif 1)
- HIGD1B (HIG1 hypoxia inducible domain family member 1B)
- HIP1R (huntingtin interacting protein 1 related)
- HNRNPA3 (heterogeneous nuclear ribonucleoprotein A3)
- HOMER2 (homer scaffold protein 2)
- HTR2C (5-hydroxytryptamine receptor 2C)
- HTR3A (5-hydroxytryptamine receptor 3A)
- IL15 (interleukin 15)
- IL22RA1 (interleukin 22 receptor subunit alpha 1)
- ITGA2B (integrin subunit alpha 2b)
- ITGB5 (integrin subunit beta 5)
- JPT2 (Jupiter microtubule associated homolog 2)
- JUN (Jun proto-oncogene, AP-1 transcription factor subunit)
- KIF18B (kinesin family member 18B)
- KLHL21 (kelch like family member 21)
- LOXL1 (lysyl oxidase like 1)
- MPIG6B (megakaryocyte and platelet inhibitory receptor G6b)
- NEU2 (neuraminidase 2)
- NOX4 (NADPH oxidase 4)
- NPR2 (natriuretic peptide receptor 2)
- NR3C1 (nuclear receptor subfamily 3 group C member 1)
- NRP1 (neuropilin 1)
- PKP3 (plakophilin 3)
- PLXDC1 (plexin domain containing 1)
- PTK2B (protein tyrosine kinase 2 beta)
- PTPN22 (protein tyrosine phosphatase non-receptor type 22)
- RENBP (renin binding protein)
- SKIC2 (SKI2 subunit of superkiller complex)
- SPACA9 (sperm acrosome associated 9)
- STUM (stum, mechanosensory transduction mediator homolog)
- SYK (spleen associated tyrosine kinase)
- SYNGR3 (synaptogyrin 3)
- TCERG1 (transcription elongation regulator 1)
- TMEM97 (transmembrane protein 97)
- UBQLN2 (ubiquilin 2)
- VWA7 (von Willebrand factor A domain containing 7)
- WSB1 (WD repeat and SOCS box containing 1)
- XBP1 (X-box binding protein 1)

Down-regulated or lower (52):
- KCNJ13 (potassium inwardly rectifying channel subfamily J member 13)
- LCOR (ligand dependent nuclear receptor corepressor)
- AKR1C1 (aldo-keto reductase family 1 member C1)
- ALDOA (aldolase, fructose-bisphosphate A)
- RFX5 (regulatory factor X5)
- HNRNPH2 (heterogeneous nuclear ribonucleoprotein H2)
- ALDH9A1 (aldehyde dehydrogenase 9 family member A1)
- CAMK2B (calcium/calmodulin dependent protein kinase II beta)
- KCNJ14 (potassium inwardly rectifying channel subfamily J member 14)
- IFT122 (intraflagellar transport 122)
- GRB14 (growth factor receptor bound protein 14)
- JADE2 (jade family PHD finger 2)
- ACOT7 (acyl-CoA thioesterase 7)
- PSMD2 (proteasome 26S subunit ubiquitin receptor, non-ATPase 2)
- BAX (BCL2 associated X, apoptosis regulator)
- GDPD5 (glycerophosphodiester phosphodiesterase domain containing 5)
- ATF7IP (activating transcription factor 7 interacting protein)
- NGRN (neugrin, neurite outgrowth associated)
- NUP210 (nucleoporin 210)
- NUS1P3 (NUS1 pseudogene 3)
- CLINT1 (clathrin interactor 1)
- MLLT11 (MLLT11 transcription factor 7 cofactor)
- CORO1A (coronin 1A)
- CYLD (CYLD lysine 63 deubiquitinase)
- CLEC1B (C-type lectin domain family 1 member B)
- ADAMTS2 (ADAM metallopeptidase with thrombospondin type 1 motif 2)
- CPNE1 (copine 1)
- GPER1 (G protein-coupled estrogen receptor 1)
- PCM1 (pericentriolar material 1)
- CHIC2 (cysteine rich hydrophobic domain 2)
- ALDH4A1 (aldehyde dehydrogenase 4 family member A1)
- CNOT4 (CCR4-NOT transcription complex subunit 4)
- FASTKD2 (FASTK mitochondrial RNA regulator 2)
- CCNT2 (cyclin T2)
- CD320 (CD320 molecule)
- CTSE (cathepsin E)
- COPB2 (coat protein complex I subunit beta 2)
- GATA3 (GATA binding protein 3)
- HLA-DRA (major histocompatibility complex, class II, DR alpha)
- ELAVL1 (ELAV like RNA binding protein 1)
- SMNDC1 (survival motor neuron domain containing 1)
- NT5C (5', 3'-nucleotidase, cytosolic)
- BAZ2A (bromodomain adjacent to zinc finger domain 2A)
- EED (embryonic ectoderm development)
- IFRD2 (interferon related developmental regulator 2)
- KARS1 (lysyl-tRNA synthetase 1)
- EIF3G (eukaryotic translation initiation factor 3 subunit G)
- CACYBP (calcyclin binding protein)
- PAFAH1B1 (platelet activating factor acetylhydrolase 1b regulatory subunit 1)
- RECK (reversion inducing cysteine rich protein with kazal motifs)
- MAGI1 (membrane associated guanylate kinase, WW and PDZ domain containing 1)
- DNAJB1 (DnaJ heat shock protein family (Hsp40) member B1)

Gene set: CPC004 VCAP 24H-nsc 663284-10.0
